Organism: Mus musculus
Source: Enrichr library TF-LOF Expression from GEO
Set type: genes differentially expressed after knockdown, knockout, mutation or overexpression of the named gene
Resource: http://www.ncbi.nlm.nih.gov/geo/

Up-regulated or higher (1043):
Lhx1, 8030474K03Rik, Akna, Cdh5, St8sia1, Arpin, Twist1, Sema4f, 1700092E19Rik, Lrrc8b, Ppp3cc, Pcgf5, Bahd1, Kremen1, Rnf227, Csgalnact2, Tnfsf9, Mlf2, Ric8a, Tmtc2, Il17ra, Mrpl33, Chchd3, Gm2136, Myo5b,
Peg3, Dennd11, Letmd1, Calu, Akr1c12, Prxl2a, Otx1, Kcnq5, Cemip, Dlx3, Abcd3, Tub, Hoxc9, 4932414N04Rik, Igsf10, Crim1, Nkap, Cd28, Limd1, Myh9, Entpd2, Cobll1, Rab12, Eml3, Cmtm3,
Fbxo2, Prokr1, Sox6, Mob3b, Armc2, Cryl1, Htra1, Tfec, Ddah1, AU015836, Tax1bp1, Plat, Ncs1, Luc7l2, Smarca2, Prickle2, Ildr1, Wnt11, Sgk3, Homer2, Ggcx, Stx17, Ldlr, Mydgf, Srprb,
Ptbp3, Smap1, Aig1, F11r, Hrh1, Tfcp2l1, Nhsl2, Gm266, Agbl3, Gsn, Surf4, Serpinb6a, Ubash3b, Lppos, Lamc2, B630019K06Rik, Sipa1l2, Eif4e2, Pfn4, Egfl7, Rpn2, Col15a1, Mboat1, Agtr1a, Hoxa10,
Zfp275, Cdc42bpa, Tgfbi, Prmt2, Ephb2, Asb8, Boll, Mertk, Mob1a, Kif26a, Rnf128, Dram1, Tspan7, Gna12, Eny2, Bmp1, Rusc2, Hoxd13, Lmcd1, Hmgxb3, 4933402E15Rik, Rab33b, Sin3b, Bcl2l14, Plcl2,
Lenep, Slc7a6, Anxa4, Ephb3, Igf2os, Mtpn, Ttc6, Fam81a, Cryab, Myl7, Snx24, Mela, Chrac1, Carmil1, Mapkapk2, LOC547349, Golt1a, Hoxd8, Hpn, Nrk, Akt1, Nkain1, Tor1aip2, Rnf121, Acvr1,
Ankrd33b, Arsi, Serpinb12, Rcor1, Mgll, Cycs, Slc35a3, Eef1akmt2, Rap2c, Bid, Lgmn, Cr2, Camk2d, Phlda1, Rab5if, Il13ra1, Ppfibp1, Pepf, LOC100503966, Copg1, Adrb1, Tcam1, Rab8b, Oaz3, Fhl1,
Clic3, Specc1, Arf5, Paqr3, Stx11, Klb, Tns4, Myt1l, Zfp637, Adgrg6, Hnf1b, Brwd1, Hba-a1, Patj, Dnaja4, Ncaph, Cdcp1, Ackr3, M6pr, Nr2f1os, C1s1, Sfmbt2, Zfp36, Zfp286, Sema4c,
Derl1, Chst11, AU021128, Nipa1, Dcx, Lamc1, Igfbp5, Gfpt1, Erg, Rab20, Moxd1, Pdlim4, Erlin2, Ets1, Zyx, App, Acox1, Kitl, Pudp, Flt1, Taf11, Dgkk, Ptger4, Aph1a, Pla2g10,
Hmx1, Pcdhb22, Gm4787, Foxj2, Kdelr2, Arfgap2, Ier5, Hk1, Ca8, Syndig1l, Bin1, Ct55, Sh3bp5, Chmp2b, Tesc, Ifnz, Hoxd3os1, Pkig, Epas1, Rpia, Snx7, Tspan8, B4galt1, Errfi1, Commd7,
Tmem144, Kdelr3, Esx1, Lrrfip1, Pofut2, Vash1, Them7, Junb, Gm2458, Ppp1r3d, Khdrbs1, Kcmf1, St8sia6, Slc6a7, Shisa5, AI597468, 4933431I19Rik, Stbd1, Plppr4, Gm13629, Bmp8b, Zbtb10, Nap1l4, H2-T5, Gab2,
Mrpl42, Cbln1, C9, Atp6v0b, Airn, Fhdc1, Rem2, Braf, Bmp6, Plcxd2, A230107N01Rik, Rrbp1, Cbx8, Snx1, Ptk2, Prl7a1, Lhx9, Hoxa9, Dgat2, Cyp4v3, Lpp, Pals2, Phka1, Vax2os, Cpeb2,
Ctsz, Ccny, Frk, H2-Q7, Nrgn, Arl8b, Snx19, Rhobtb3, Lad1, Fam3c, Phc2, Gpr146, Prss16, 2900060K15Rik, Tmed7, Nrip1, Psmf1, Mettl21a, Gnai2, Ubc, Cd200, Kcnk6, Gm4026, Met, Stimate,
Ccdc134, Bspry, Sh3rf2, AU024581, R3hdm4, Dusp9, Rerg, Cinp, Tpcn1, Pdlim5, Cnn2, Tmem164, Wwox, Ndrg3, Rcor3, Prkd1, Hoxd4, Prkx, Ephb6, Zc3h12a, Litaf, Tbx1, Hdlbp, Rab29, S100a14, Podxl,
Apcdd1, Tprkb, Nxpe4, Fam217b, Arhgef16, Msn, Nrg1, Arfgef1, Igf2r, Sh3rf1, Ppic, Dusp22, Tuba8, Gnao1, Bcl10, Bmp2, Krt8, Nagk, Lgals12, Mkrn2os, Gorasp2, Nppb, Rassf8, Zfand3, Slc9d1,
C030034E14Rik, Nt5c3, C77905, LOC100049077, Manf, F3, Me1, Mef2a, Mgat5, Meis1, Rbp1, Col27a1, Ptdss1, 1600012H06Rik, Ptpn9, Aco1, Foxd1, Med12l, Minpp1, Gas6, Gas2l3, Rint1, A330048O09Rik, Zbtb4, Suv39h1,
Kcnq1ot1, Shcbp1l, Qki, 1700101I19Rik, Pigyl, Kcnj8, Adamts9, Grik3, Sft2d2, Zic1, Cbx4, Crebzf, Trp53inp2, Pdia3, Tmem109, Mfsd6, Gata4, Kank4, Pwwp4b, Tmem59l, Agpat2, Mmp9, S100a10, Hand2, Tns1,
Il1rap, B130021B11Rik, Osbpl3, Pgcka1, Atp6v0e, Cdc14b, Tmsb10, Rpl14, Zc3hav1l, Faxc, Washc2, Lancl2, Eomes, Spock1, Marchf8, Stxbp5, Rbp2, C030046G05, Vps4a, Plaur, Sgpp2, Elk4, Dlx2, Lrrc8e, 9330102E08Rik,
Zbtb16, Clgn, 4930449E01Rik, Rab11fip5, Ripk3, Stxbp6, Etv3, Dusp16, Otulinl, Hipk2, Caskin2, Emp1, Tspan12, H2-T23, Dap, Nlrp4f, Ndn, Lhfpl2, Nherf1, Stard9, Sar1a, Col4a5, Gm10129, Adamts20, AI448005,
Ikzf5, Dnm2, Msl3, Hoxd10, Stk26, Fndc3b, Creb3l2, Klhl15, Gypc, Plekhg3, Alox15, Glipr1, Bag2, Rassf3, Sptssa, Slc43a3, Krt19, Mapt, Fam234a, Tlx1, Akr1b8, Nsd3, 2210419D22Rik, G6pc3, Impa1,
Sparc, Ugt2b34, Fez2, Sdr39u1, Cdkn2a, Chmp3, 9530001D17Rik, Cacna1c, Bend5, Pxdn, Ehd4, Arhgap9, Rad18, Itga3, Cdc42ep1, Parp11, Ciao2a, Adam10, Tex13b, Pdgfra, Plbd1, Myzap, Mrps25, Ivd, Ccnd2,
Nedd9, Arhgap17, Afp, Or4e5, Scarf2, Cotl1, Abhd17b, Bmi1, Hoxa11, Septin7, Ccn1, B430105G09Rik, Zdhhc12, Pik3ap1, Srgn, Ppp1r16b, Rbm47, Galnt11, Ggh, Tdrd7, Papss2, 1110004F10Rik, Col4a1, Zup1, Tmlhe,
Slc25a24, Ppp1r2, Slc9b1, Cpm, Fxyd3, Zfpm1, 2610037D02Rik, Bmal2, Acsl4, Il12rb1, Hepacam2, Aagab, Slc45a3, Nfia, Tpbg, Foxd2, Hkdc1, Tmod3, Atp4a, Znrf2, A930005H10Rik, Slc39a6, Yod1, D13Ertd666e, Cd3g,
Tmem181c-ps, Pdia4, Acaa2, Galnt12, Inafm2, Myadm, Pcdh7, Ripply3, Boc, Nrip3, 4933435G04Rik, Reep1, Nr2f2, Foxm1, Hpcal4, Lama1, Htr4, Rasa3, Bpgm, Nfatc1, Mir124-2hg, H2-K1, Bicc1, Mettl4-ps1, Mthfd2l,
Tcf7l2, Foxa2, Rab2a, Bend7, Gng12, Sgpp1, Ahnak, Tmc7, Hoxc13, Igfbp4, Tcaf1, Galnt2, Dpp4, Slc44a2, Ptms, Pip5k1b, Stambpl1, Epb41l1, 2310034G01Rik, Hmgn3, Reep4, Klk10, Eif1b, Twsg1, Ube2q2l,
Flrt2, Usp47, Cttn, Dkk1, Rftn1, Mlkl, Jcad, BC030336, Tanc2, 2410006F04Rik, Zfp389, Zdhhc23, Efhd1, Calhm5, Bcan, Kdf1, Thap12, Slc16a10, Apmap, Clcn5, Scube2, Degs1, Irf2bp2, Lpar1, AA986860,
0610030E20Rik, Kctd10, Dennd4c, Cdk18, Tbc1d8b, Gm8267, Hoxd9, Nfkbiz, Slc40a1, Hoxb9, Chp1, Sack1g, 2900018N21Rik, Ggt1, AU015263, Dsg2, Flnb, Rpl13, Gucd1, Pus7l, H2-Ab1, Tax1bp3, Tspan1, Tmem267, Rap1b,
Atrnl1, Nin, Foxg1, Arhgef19, Pou3f3, A830010M09Rik, Hdhd5, Micall1, Tmcc1, Cebpa, Ankrd1, Pard6b, Tbx3, Ccdc93, Efl1, Amn1, 1700025G04Rik, Serpinb9b, 5330439B14Rik, Mef2d, Arhgap6, Igsf3, Satb2, Tgfa, Bach2,
Rassf5, Hoxa11os, Tram2, Eps15, Ptgr3, Morc4, Frrs1l, Klrg2, Pantr1, Galns, Sim1, Rnf11, Arhgef5, Suclg1, Chpt1, Ramp2, Plscr1, D4Ertd111e, Serinc2, Rnf182, BC034090, Cers6, Wwtr1, C77406, Septin8,
Rnf146, BC023829, Hmga2-ps1, Daam1, L3mbtl3, Man1a, Pigt, Gem, Chn2, Plac1, H2-D1, H2-Q10, Trim47, Glis3, Cdx2, Zbtb7b, Tm9sf3, Nxf7, Eepd1, Myo1b, Map3k5, Slc7a2, Proser2, Tspan3, Ly6h,
Pag1, 4833444G19Rik, Crtc3, A930033H14Rik, Pfkfb2, Erp29, Lamb1, Jagn1, Sgms1, 4930444M15Rik, Tfpi, Cntnap2, Cxadr, Gpr137b-ps, Wnt10a, Txndc5, Hoxa1, Pla2g12b, Metrnl, Ghr, C430045I18Rik, Tigar, Mcc, Pitx1, Mical3,
Abcb6, Yaf2, Lpar3, Pde8a, Ephx4, Hoxc10, Nr2f1, Cpe, Prl2c5, Tdrd5, Hoxd1, Alg14, Creb5, Hilpda, Mael, AU021760, Slco2a1, Elac1, Gmppa, Akt2, Gm15050, Tex29, Gata6, 5730510P18Rik, Atp13a3,
Entpd5, Tysnd1, Flnc, Crispld2, Llgl2, Ptar1, Ttll7, Fgfr1op2, Rgs2, Amot, Acer1, Hmgb3, Kifc3, Adgrg1, Mturn, Spmip7, Bloc1s6, Dnhd1, Usp12, Iqsec1, Nkd1, Lypd5, Parp4, Serpinb8, Nop53,
Rpn1, Eeig2, Spint1, Snca, Tirap, Endod1, Ssr4, Flrt3, Nol3, Hs3st1, Rcn1, Sh3pxd2b, Itga6, Mpzl3, Foxl2os, Nucb1, Tgoln2, Sec61a1, Fut8, Epha1, Pglyrp1, Cgas, Ap1s3, Rab6b, GM19270,
Pogk, Clu, Tmem108, Eva1a, Hoxb4, Sprr5, Ncoa6, Krt88, Krcc1, Rnf103, 4930447C04Rik, Paqr5, Vopp1, Hoxd11, Gm17733, Fam174b, Cpne5, Golt1b, Wdr33, Lclat1, Slco3a1, Col4a2, Pax3, Dusp3, Mmgt1,
B3galnt1, Ugdh, Zfp711, Ucp3, Atp8b1, 5430421B17, Bmal1, Nfatc2, Lynx1, Glb1l, Nid1, Plekhh1, 2200002D01Rik, Myof, Hoxa3, Tmem184b, Necap1, Prkar2a, Sync, Frzb, Prkaa2, Styk1, Cdc50b, Camk2a, Spryd3,
Acsm5, Pde4dip, Ube2h, Slc52a2, Tmem150a, P4ha2, Nrn1, Itgav, Bcl6, Zfp800, Pcsk5, Tbx18, Myo18a, Cops7a, Hba-a2, Pthlh, Crip1, Soat1, Efcab14, Foxc1, Mvd, Dgcr6, Gpc4, Gja3, Lsm6,
Frmd6, Dab2, Tpst2, Hectd2, Mir22hg, Fam171a1, Ror2, Osr2, L1cam, Zc3hav1, Htr1d, Tc2n, Samd14, Bdh1, Purg, Trpc4, Arhgap31, Islr2, Tead4, Ccdc80, Srgap3, Cap1, Scnn1a, Eogt, Csf2ra,
5330417H12Rik, Plagl1, Mob3c, Syne1, Zfx, Egflam, Jun, Slc9a5, Tbx20, Fam217a, 1810019D21Rik, Ttc9c, AI464131, Rab38, Stx6, Grid2, GM19818, GM20299, Saysd1, Serpinh1, Rp2, Angptl1, Rapgef3, Mtap, Nkd2,
LOC100503611, Sgms2, Glul, Lars2, Vstm5, Atp6v1c2, Lhx2, Pdlim1, Tnfrsf21, Bhmt2, Ptk6, F5, D930003E18Rik, Msx1, B3GNT1, Pth1r, Gm7890, Dach2, Slco4c1, Hsd17b7, Sox17, Nptn, Atf3, Nt5e, Vcl,
Atp11a, 4930431C11Rik, Foxq1, Map7d1, Nipa2, Tbx15, Edem1, Sel1l, Fcgr3, St3gal6, Serpinb1a, Cx3cl1, Mixl1, Gramd1c, C230014O12Rik, Cyp26a1, Tes, Ntf3, Csmd3, Rfk, Klf6, Pla2g7, Atoh1, Tspan33, Ckap4,
Smo, Pigr, Gjb3, Gpr160, Tex261, Nudt11, Myo1c, C130023C23Rik, Mtmr11, Celf2, B4galt5, Folh1, Abhd14b, Slfn5os, Cd47, Gm5082, Calb1

Down-regulated or lower (642):
Nucleolin, Vps29, 2610319H10Rik, Qtrt1, Cds2, Supt6, Ppp2r3c, Gtpbp4, Nap1l1, Mrpl21, Kdm5d, 7030407O06Rik, Emsy, Ankle2, Pm20d2, Ttpa, LOC106740, Ddx19b, Meg3, Mtmr3, Zfyve1, Kif11, Pcgf2, Frs3os, Sphk2,
Ifitm3, Dpys, Ssu72, Clcnkb, 2610300M13Rik, Lypla1, 4930544M13Rik, Atad5, Atg14, Dnajb5, Dcaf7, Zfp119b, Pcp2, 4933427D06Rik, Ybey, Ngdn, Cdk7, Ddit4, Pdcd2, Fam133b, Saa4, Ttc3, Etfb, Gcm1, Ube2v2,
Usp9x, Med13l, Heatr5b, Nnat, 4933413I22Rik, Vma12, Igfbp2, Jmjd6, Prkn, Adh5, Zfp292, KRTAP16-6, Rbm26, Usp50, 5830411K21RIK, Ceacam11, Gtf2f1, Ube2i, Gm14399, 4930512H18Rik, Mycbp2, Elp6, Armcx1, Unc45b, Dhx30,
Pcca, Dpp7, Senp8, Hapstr1, Mrpl39, Slc25a19, Gm9564, Csnk2a1, Ggnbp2, 5830442K09Rik, Gpi1, Ptk7, Fgf1, Rad50, Usp11, Ipo5, Pfdn2, Dgki, Mrpl47, Ddx52, G730046D07Rik, Rbm4b, Ppp1r8, Snhg16, Ppp5c,
Zfp268, GM5085, Gtf2h1, Sinhcaf, Bbc3, Snhg14, Pole2, Mtx3, Seh1l, Pus10, Gnl3, Rab23, Zc3h6, Taok3, Eed, Ldb3, Aqr, Vcf1, Krt42, Rpl39l, Rbm5, Ca6, Mrpl11, Lig3, Eral1,
Ahr, Fbxo15, Tnks2, Kdm1b, Mutyh, Rtf2, Zfp622, Pex13, H3f3a, Snw1, Ess2, Zfp266, Trp53i11, Stat4, Mettl3, Ltb, Cenpt, Sap30bp, Aox4, St8sia3, Srsf7, Brcc3, Aarsd1, Limd2, C78651,
4930422I22Rik, Osgepl1, Atox1, BC005624, Nedd4, Tmc8, Rbm34, Snta1, Zmat2, Lyplal1, Supt20, Prim2, 2610002J23Rik, Snrnp200, Gm20266, 4933411K05Rik, Hells, Pias2, Smtnl1, Tm9sf2, Cct4, Gm4924, Dtd1, Psmd11, Ell,
Gpalpp1, Cemip2, Smarcc1, Spats1, 2810002D19Rik, Rbm48, Dlgap3, Pisd-ps1, Tspyl3, Elavl4, Ndufv1, Nup88, Letm2, Cdk12, Slain1, Gm9828, LOC100861749, Zfp82, Brpf3, Xpo4, Rsf1, 6030438J01, Eci1, Alg10, Ggps1,
Cabp1, Selplg, Ube3a, Crlf3, Rnf187, Prpf6, Ccnh, Utp6, A630052C17Rik, Helb, Mcm3ap, Foxp1, C030014L02, Acot9, Ndufaf6, Snap47, C1qbp, Cog4, Nectin3, Zfp605, Utrn, Crnkl1, Psme2, Ctc1, Zfp354c,
Zfp729a, 6430710C18Rik, Snrpc, Klk4, Slco6d1, Eme1, Cln5, Etaa1, Slc25a5, Rnmt, Dkc1, Ap5z1, Heatr6, Coq6, Prps1, Coprs, Ppp3r1, Septin3, Arid4b, 9330199F22Rik, Phkb, Pwwp2a, Gm15535, Zbp1, Ccnt2,
Kank2, Prorp, Akap8l, Tgds, Mvb12b, Dnttip2, Shc1, Trim9, Mcl1, Tada2a, Acad11, Chek1, Pbdc1, Rbbp4, Mettl23, 4930549G23Rik, Gpt2, Eif5, Cops5, Zfp260, Rev1, Ywhae, Utp18, Git2, Gm11627,
Scpep1, Get3, Rtn4, Sgsm2, Atp6v1d, Eif3c, Gpn1, Ggact, Ncbp3, Duxbl1, Zfp365, Gart, Alyref, Inip, Dcps, Mybpc2, Adprs, Zfp74, P2rx3, Vps11, Psmg2, Wdr12, Sugt1, Nav2, Stoml2,
Dll1, Dhx16, Gna14, Cacybp, Snrnp40, BC010981, Cnbd2, Moxd2, Zfp37, AU014972, Bdh2, Hsf2, Mrps30, Map4k4, Nfya, Pisd, Il1r2, Klhl7, Itgb3bp, Rhox2a, Cpsf4l, Psip1, Sox13, Top1, Psmc1,
Hs1bp3, Nvl, Cenpp, Ldhd, Ppp4r3b, Xpo1, Faap100, Cope, Pde7a, Lst1, Enah, Platr22, Mrpl55, Mtnap1, Gm867, Spred2, Mrpl45, Supt4b, Dync2i2, Neurod1, Ddit4l, Nipsnap1, Nbn, Ercc2, AU017263,
Tbp, Fn3k, Gm19544, Gk5, Cbx5, Dot1l, Psmb6, Mia, Csnk1a1, Firre, Sub1, Tfdp2, Iqcg, Mrpl15, Cdc25a, Camta2, Mrps31, Cuedc2, Calca, Dnajc5g, Trim37, Uchl5, Mgl2, Zfp882, Gm17066,
D630023F18Rik, Sod2, 2010003K11Rik, Sf3b2, Fam162a, Thoc6, Tbl1xr1, Brca1, Bola1, Bclaf1, Gdap1l1, Ptbp2, Ier5l, Marcksl1, Spag7, Dele1, Gdi2, Abi2, Pex12, Kdelr3, Snhg12, Tma16, Atp6v1b2, Dennd1c, 1500011B03Rik,
Ankrd44, Six4, Ypel1, Nol9, Timeless, Nhp2, Nmd3, Ubr7, Prmt1, Dnaja2, Serpina3i, Impact, Hexim2, Acot10, Fgd1, Mcm10, Ifitm2, Fancl, Chd2, Col6a4, Wdr35, Ddx41, Odf2, Slu7, Ddx6,
Cd79a, Mga, D030056L22Rik, Map1b, Fbxw9, Rars1, Tefm, Psmc3, Xrcc5, Tcstv3, Morc3, Scn2a, Pltp, Aaas, Prpsap2, Ing5, Cenpq, Cdc73, Psmb8, AU022749, Gcat, Cadm2, Hacd2, Nit2, BC030308,
Ube2g1, D11Ertd729e, Stmn1, Mfap3, Pnn, Sap30, Pola2, Baz2a, Rian, Ppm1f, Cdk5rap3, Xab2, Rab34, Oxa1l, Psma8, Dppa4, Eif3a, Parp2, Commd4, Dnajc2, Clpp, Dtna, Zfp770, Stmn2, A930012M21Rik,
Pou5f1, Nutf2-ps1, Rasal3, Lars1, Blmh, Fbxl3, Gm4013, Zscan5b, C230037E05RIK, Chchd2l2, D2Ertd173e, Fry, Alkbh8, Bcas3, Ubac2, Ftsj3, Klhl22, Enc1, Rad1, Pclaf, Rabep1, Btbd2, Coil, Zfp128, 3110009E18Rik,
Riok3, Ptp4a3, Cdca7, Fbxo5, Sptbn1, Masp2, Pold1, Sfi1, Txlng, Tyw1, Prpf3, Rab22a, Rnf135, Mrpl22, Ltn1, Mrpl49, Scrn3, Iqgap2, Apod, Kifbp, Mdm2, Odad3, Katnip, BC088983, Exosc9,
Slc12a8, Bptf, Ss18l1, 9430037O13Rik, U2surp, Pierce1, LOC100861668, Resf1, Kansl1l, Anapc7, Bccip, Ilf3, Ttc19, Cradd, Zfp563, Commd1, Prrc1, Eng, H60a, Mtx1, Cct3, Aim2, Ubald1, Psrc1, Sms,
Nup43, Ptges3, Iqschfp, Fam76b, Capn3, Mxd3, Bcl7a, Cul4b, Ndufs1, Msantd3, Phip, Gm10817, Kbtbd11, Snrpa1, Irf2bpl, Stk24, 2810416G20Rik, Bax, Mettl28, Pisd-ps3, Ppm1d, Bora, Rbl2, Ddx46, Zmym2,
Arl4a, Arid4a, Zfp988, Zeb1, 9630013A20Rik, Zmym4, Was, Apol8, Metap2, Mcts2, Topors, Uchl3, Clec2h, Ccdc167, Smarca5, Gsta4, Zfp454, Ddx1, Mbtd1, Lrrc66, Rps17, Ap1g1, 4921511E18Rik, Mtss1, Rpf1,
Rpa2, Hmgxb4, Kcnk5, Mat2b, Crebzf, Rap2a, Gfer, Alyref2, Dhx35, Cdc6, Ddx17, Cep57l1, Ncf2, Zranb3, Pafah1b1, Sarnp, Smu1, Asxl1, Usp8, Zfp264, Pvt1, Mta1, Suv39h2, Pdpr, Gm15577,
Ech1, Fnbp4, Zfp2, Ngrn, Nmt1, St3gal3, Kif13a, Marchf5, Sbno1, Parp10, Bahcc1, Mau2, Tuba1a, Taok1, Rnf138, Traf4, Kplce

Gene list: eed 20123906 mouse embryonic stem cell lof mouse gpl1261 gse19076
Study: GSE19076
